Gene list: CPC006 LOVO 6H-pnu 74654-80.0
Species: Homo sapiens
Database: Enrichr library LINCS L1000 Chem Pert
Set type: genes differentially expressed after treatment with a drug or compound
Resource: https://clue.io/

Up-regulated or higher (81):
ABCC5, ADCY2, ADCY9, ADGRE5, ADH5, AK2, AKIRIN2-AS1, ALG8, ANGPT2, AP1S1, AP3S2, AQP7, ARID1A, ARIH1, ASRGL1, ATF4, BMP10, C1orf35, C2CD5, CALM1, CAP1, CASP10, CBLL1, CCL25, CDC42EP4,
CDKN3, CEP76, CEP97, CETN1, CHN1, CLDN7, CNOT6, COL4A3, CRIPT, DKK3, EAF2, FAM234B, FOXF1, FZD1, GK2, HAVCR1, HSD17B11, HSPH1, IDS, IGF2R, IL13RA1, IL27RA, INHBE, IRS4, ITFG1,
ITGA7, JUN, KIF2C, LILRA6, LSM14A, MAGI1, MARS1, MELK, MFNG, MNAT1, NCK1, NQO2, NT5C, POLD4, PPFIBP2, PPP2R5D, PRKAG2, PROM1, PTK2B, PYGL, RAC2, REX1BD, SASH3, SHB, SMC1A,
TCERG1, TCF20, TERF2IP, TIMELESS, TM4SF1, UBQLN2

Down-regulated or lower (68):
AIF1, AKAP9, AMDHD2, ANKRA2, ARHGAP28, ARHGEF6, ASMTL-AS1, ASPH, ATXN7L1, BTF3, CADM4, CAMSAP2, CCDC15, CD4, CD86, CD8A, CDX2, CENPC, CEP170, CEP85, CHL1, CHMP6, COG7, CUL4B, DDX27,
DMXL2, DNAJC1, DNAJC4, EED, EML3, FAM120A, FKBP4, GPAA1, HADHA, HCG4B, HDGFL3, HNRNPH2, HYOU1, IFNA14, IL13RA1, IMPG1, INO80B, IQGAP1, ITCH, KCND3, KIFBP, LDOC1, LHCGR, LMF2, LOC1720,
MTCL1, NR4A2, PRDM2, PTPRB, RAB11FIP2, RRAGA, SGF29, TEX41, THG1L, ZNF586, ZNF83, ZNF839, ZNF84, ZNF862, ZNF91, ZNF93, ZNHIT1, ZNRF4
